Organism: Homo sapiens
Source: Enrichr library LINCS L1000 Chem Pert
Set type: genes differentially expressed after treatment with a drug or compound
Resource: https://clue.io/

Up-regulated or higher (56):
ADCY9, ADH5, AOX1, APEX1, C2CD5, CBLL1, CCDC30, COLEC12, COLQ, CPD, CXCR5, CYP2E1, CYP2W1, DCAF11, DMWD, DUSP6, GZMK, HSPA1L, HUNK, HUS1, IFNGR1, INTS9, ITPR1, KDM4A, KIF22,
KRT4, LAMP2, LILRA5, LIMCH1, MARS1, NFIB, NPAS2, NPR1, NR4A1, NRIP3, OASL, OGFRL1, PATJ, PAX8, PCLAF, PPFIBP2, PRPSAP2, PTPRC, RTN3, SIGLEC8, SNCA, SYNRG, SYTL2, TAF6, TAPBPL,
TBC1D1, TCP11L1, TXNRD1, WFDC8, ZNF10, ZNF451

Down-regulated or lower (128):
- ABCA3 (ATP binding cassette subfamily A member 3)
- ABCC1 (ATP binding cassette subfamily C member 1 (ABCC1 blood group))
- ACTB (actin beta)
- ACYP2 (acylphosphatase 2)
- ADAM5 (ADAM metallopeptidase domain 5 (pseudogene))
- ADCY1 (adenylate cyclase 1)
- ADGRB3 (adhesion G protein-coupled receptor B3)
- ADRA1A (adrenoceptor alpha 1A)
- ADRB3 (adrenoceptor beta 3)
- ADSS2 (adenylosuccinate synthase 2)
- AFM (afamin)
- AHNAK (AHNAK nucleoprotein)
- AKT1 (AKT serine/threonine kinase 1)
- AMZ2 (archaelysin family metallopeptidase 2)
- ANK2 (ankyrin 2)
- ANKHD1 (ankyrin repeat and KH domain containing 1)
- ANKRD2 (ankyrin repeat domain 2)
- ANKRD36BP2 (ankyrin repeat domain 36B pseudogene 2)
- ANXA11 (annexin A11)
- ANXA5 (annexin A5)
- AP1M2 (adaptor related protein complex 1 subunit mu 2)
- APC2 (APC regulator of Wnt signaling pathway 2)
- ARHGAP25 (Rho GTPase activating protein 25)
- ARHGEF40 (Rho guanine nucleotide exchange factor 40)
- ARMC8 (armadillo repeat containing 8)
- ARRB2 (arrestin beta 2)
- ASB1 (ankyrin repeat and SOCS box containing 1)
- ATP5MJ (ATP synthase membrane subunit j)
- ATP6V1D (ATPase H+ transporting V1 subunit D)
- ATP8B4 (ATPase phospholipid transporting 8B4 (putative))
- ATXN7L1 (ataxin 7 like 1)
- BABAM2 (BRISC and BRCA1 A complex member 2)
- BAD (BCL2 associated agonist of cell death)
- BBS4 (Bardet-Biedl syndrome 4)
- BLK (BLK proto-oncogene, Src family tyrosine kinase)
- BOP1 (BOP1 ribosomal biogenesis factor)
- BTC (betacellulin)
- BTN3A1 (butyrophilin subfamily 3 member A1)
- C2CD2 (C2 calcium dependent domain containing 2)
- CASP3 (caspase 3)
- CCL19 (C-C motif chemokine ligand 19)
- CCND3 (cyclin D3)
- CD47 (CD47 molecule)
- CD84 (CD84 molecule)
- CD86 (CD86 molecule)
- CDH18 (cadherin 18)
- CDKL5 (cyclin dependent kinase like 5)
- CENPA (centromere protein A)
- CEP135 (centrosomal protein 135)
- CES3 (carboxylesterase 3)
- CFLAR (CASP8 and FADD like apoptosis regulator)
- CHIC2 (cysteine rich hydrophobic domain 2)
- CIAO3 (cytosolic iron-sulfur assembly component 3)
- CIC (capicua transcriptional repressor)
- CLDN7 (claudin 7)
- CLDN9 (claudin 9)
- CNIH1 (cornichon family member 1)
- CNTLN (centlein)
- COG7 (component of oligomeric golgi complex 7)
- COL4A6 (collagen type IV alpha 6 chain)
- COL5A1 (collagen type V alpha 1 chain)
- CREB3L1 (cAMP responsive element binding protein 3 like 1)
- CRISP3 (cysteine rich secretory protein 3)
- DAXX (death domain associated protein)
- DDX19A (DEAD-box helicase 19A)
- DEGS1 (delta 4-desaturase, sphingolipid 1)
- DEPDC5 (DEP domain containing 5, GATOR1 subcomplex subunit)
- DHRS2 (dehydrogenase/reductase 2)
- DNAJC4 (DnaJ heat shock protein family (Hsp40) member C4)
- DNASE1L1 (deoxyribonuclease 1 like 1)
- DNPH1 (2'-deoxynucleoside 5'-phosphate N-hydrolase 1)
- DPY19L2P2 (DPY19L2 pseudogene 2)
- DUSP3 (dual specificity phosphatase 3)
- EED (embryonic ectoderm development)
- EGFR (epidermal growth factor receptor)
- EIF4E2 (eukaryotic translation initiation factor 4E family member 2)
- EIF4EBP2 (eukaryotic translation initiation factor 4E binding protein 2)
- EIF4G1 (eukaryotic translation initiation factor 4 gamma 1)
- ESRRA (estrogen related receptor alpha)
- ESS2 (ess-2 spliceosome associated protein)
- EXOSC2 (exosome component 2)
- FAM215A (family with sequence similarity 215 member A)
- FCAR (Fc alpha receptor)
- FERMT2 (FERM domain containing kindlin 2)
- FGFR2 (fibroblast growth factor receptor 2)
- FRAT1 (FRAT regulator of Wnt signaling pathway 1)
- FXYD5 (FXYD domain containing ion transport regulator 5)
- GABRG2 (gamma-aminobutyric acid type A receptor subunit gamma2)
- GAPDH (glyceraldehyde-3-phosphate dehydrogenase)
- GFI1B (growth factor independent 1B transcriptional repressor)
- GGTLC2 (gamma-glutamyltransferase light chain 2)
- GMIP (GEM interacting protein)
- GNB3 (G protein subunit beta 3)
- GPATCH3 (G-patch domain containing 3)
- GPX7 (glutathione peroxidase 7)
- GRK3 (G protein-coupled receptor kinase 3)
- GRN (granulin precursor)
- GTF2A1 (general transcription factor IIA subunit 1)
- GTPBP4 (GTP binding protein 4)
- H2BC5 (H2B clustered histone 5)
- HAMP (hepcidin antimicrobial peptide)
- HCG4B (HLA complex group 4B)
- HLF (HLF transcription factor, PAR bZIP family member)
- HROB (homologous recombination factor with OB-fold)
- KIFBP (kinesin family binding protein)
- KNOP1 (lysine rich nucleolar protein 1)
- LSR (lipolysis stimulated lipoprotein receptor)
- LYRM1 (LYR motif containing 1)
- MAPKAPK5 (MAPK activated protein kinase 5)
- METRN (meteorin, glial cell differentiation regulator)
- MTERF3 (mitochondrial transcription termination factor 3)
- MYL9 (myosin light chain 9)
- OXCT1 (3-oxoacid CoA-transferase 1)
- PSME2 (proteasome activator subunit 2)
- QTMAN (queuosine-tRNA mannosyltransferase)
- RAI14 (retinoic acid induced 14)
- RETREG2 (reticulophagy regulator family member 2)
- RPN1 (ribophorin I)
- SACK1E (scaffolding CK1 anchoring protein E)
- SH3BP5 (SH3 domain binding protein 5)
- STAT5B (signal transducer and activator of transcription 5B)
- TFDP1 (transcription factor Dp-1)
- TIMM17B (translocase of inner mitochondrial membrane 17B)
- TRIM2 (tripartite motif containing 2)
- YJU2 (YJU2 splicing factor homolog)
- ZC2HC1C (zinc finger C2HC-type containing 1C)
- ZNF586 (zinc finger protein 586)
- ZNF91 (zinc finger protein 91)

Gene list: CPC014 PC3 24H-hy-10159-10.0
